Organism: Homo sapiens
Source: Harmonizome dataset LINCS L1000 CMAP CRISPR Knockout Consensus Signatures
Set type: gene perturbation
Association: gene-gene associations by differential expression of gene A following perturbation of gene B
Measurement: gene expression by L1000 assay

Increased expression (249):
RPS4Y1, ZBTB18, TIMM22, ABCC4, DDAH1, TPSAB1, DEGS1, IPO13, TRIB2, NPY, TMEM158, EIF1AY, IDO1, VEGFA, ACP3, TFF3, PTPRD, CXCL9, HS2ST1, PRUNE2, OLFM4, CLGN, VCAM1, SLC3A1, CTBP2,
NEFH, NAV3, GJA1, ARG1, RAPSN, LSM5, SLCO4C1, KLHDC2, KDM5D, CXCL13, SPINT2, CXCL11, NEO1, MAP7, PIR, MYB, LCN2, SMTN, RNF19B, CDH17, SERPINE2, AOC1, BASP1, ELOVL5, RAMP1,
MMP12, TST, CST7, AKR7A2, CEACAM6, LGR5, KLK2, FADS1, CD320, TARP, HAL, KLK3, NBL1, NTS, TTC38, CDH1, FGFR1, CDKN1B, PCP4, WDR7, GMPR, CRYM, PDLIM4, FGFR3, RNF43,
GALNT1, EPHB2, REG1A, GALC, REG1B, CHKB, SLC7A8, CD38, XCL1, AMACR, MCM6, PBLD, JAG1, MMP9, EAF2, PTGS2, ANXA4, IL18RAP, ALOX5, BANK1, SERPINI1, CHN2, SLC37A4, PFKM, DEFA4,
SLC44A4, PSTPIP2, EIF4E, ACSM3, EFNB2, LPAR1, TECR, GLUD1, HEPH, TMEM106C, CCNF, LTBP1, RERE, SLCO1B3, CA12, CTH, BCAT2, SMS, FASN, HDAC4, CYP4F3, COL9A2, PAK1IP1, CDC42EP3, IL7R,
TSN, PARM1, TGM2, ST18, SFN, SATB2, GPX2, CYBB, NMU, SAMSN1, EMP3, APPBP2, GCA, RPRD2, SYNE1, PDZD8, NIPSNAP2, HSD17B8, PTK2B, CENPU, TSPO, CCL19, DDX6, FST, FECH,
UBR4, MICAL2, BTK, ZNF329, DEPTOR, CEACAM8, GZMK, ARHGAP22, MIOS, RAB13, PTP4A2, SRD5A1, EPHA4, CPA3, AGR2, SORD, PSPH, THAP12, HMGB3, JUP, PLA2G7, LXN, LST1, MRPS10, CHAC1,
RTN1, ADCY1, DPEP1, PMEL, HSD17B12, TDO2, C1orf54, RTN3, REG3A, GSS, QDPR, RGL1, ARMCX5, ATXN10, FKBP9, PRG2, HBS1L, PIP5K1C, PLCB3, PRTN3, PPP3CB, EFHD2, PAEP, COPS7A, IGFBP4,
KRT2, NVL, CHST2, TMEM97, ZCCHC10, LORICRIN, SUCO, NOX1, EML3, PKM, NKX3-1, BPHL, VAMP3, RNASE6, ICA1, CXCL3, AMD1, ITGA8, DSC1, AKAP7, MTCL1, SMG7, SSX2IP, HNRNPH2, DGKZ,
ZMIZ2, HGSNAT, ICAM2, GLB1L2, NDRG1, PYGB, RACGAP1, TNFRSF25, KCND3, P2RY13, TGFB1I1, CD8A, CD2, MINK1, CLCN4, RORA, ITPK1, NINJ2, CCL5, LRP4, C2CD5, FBXO28, SHISAL1, ALDH2

Decreased expression (249):
FABP4, GNAS, XIC, DHRS2, RGCC, ADH1B, CRABP2, S100A10, SSBP2, LCP1, RBMS1, KLF6, TAGLN2, ISG15, EMP1, AKAP12, BST2, POLDIP2, ATF3, NFATC3, GABRP, CCN2, DKK1, LAMA2, DMTF1,
IFI27, RHOBTB3, CA2, PEG10, KRT7, GOLGA8A, MCL1, YIPF5, OXA1L, SDC2, TMEM243, IFI16, CYP4B1, ITGA6, RFTN1, L1CAM, FOLR1, SGCE, CRK, SOX11, FHL1, TCTA, PEG3, MFAP5, PSCA,
RRS1, ADM, TRAM1, PDZD2, ID3, CD36, SRSF1, EIF5A, TENT5A, EIF2S3, RSL1D1, FBLN5, EEF1A2, FDX1, EDN3, PRNP, THBS2, PHLDA1, C3, FN1, SFRP1, ANXA1, ASAP1, SPARC, TNNC1,
UBE2E3, MAGEA12, FGF9, KLF9, SPRR3, LPIN1, U2AF1, IFI44L, TFAP2C, LRRFIP1, TMEM45A, CXCL12, IGF2BP3, BEX4, MIR22HG, ABLIM1, HSPB1, PMAIP1, ANXA2P2, FGF13, KRT18, RNFT1, AKR1B10, MAGEA1, AP1S1,
CTSC, NPM1, CFAP20, RAB11FIP1, FXYD5, COL9A3, NHERF1, NEAT1, PIGP, MBOAT7, MX1, HSP90AA1, MAL, XPO7, HACD3, CCNA2, TGFBR2, S100A7, ZNF207, RDX, SCAMP1, LMCD1, EIF5, MX2, KRT13,
MAGEA3, SLC2A10, RBM5, BEX1, UBE2H, SGK1, HEY1, IFIT1, LUM, TMED9, GPC3, AKIRIN1, PRKCD, PTGER4, TEX10, EGR2, SERPINA5, CLIC5, HSPD1, DDX21, CTTN, ADGRL2, F3, NT5C2, CNN2,
ODAM, CD53, CD164, PSMC3, IKBKE, KRT23, ZNF281, TFDP1, LOX, POSTN, LRRN3, DCN, CHMP1B, CCNG1, GPRC5A, SOBP, GUSBP3, CANX, LPXN, ARL14, HK2, EXOC5, COPA, GYPC, FOXG1,
RAB1A, CD59, ARHGEF40, MBD2, SCD5, SLC35G2, ALB, STK10, LY96, STIP1, ALCAM, FZD6, C1orf56, GSN, EIF4A1, EFEMP1, ATAD2, KRT8, SLC27A6, FIS1, ELL2, CRYAB, DHRS3, RNF130, CD14,
PLK1, ACTB, AURKB, KRT19, TWF2, MT2A, SOHLH2, UBXN7, PLK3, TNFRSF12A, AOX1, NOP16, PDAP1, TAC1, MED6, RASA4, TRIM22, GASK1B, GLT8D2, ADA, CARMIL1, FMO2, ZMAT3, TMEM204, OAZ1,
EHHADH, LGALS3BP, ADIPOQ, RFC2, MCM2, HLA-DRA, GNA13, SERPINA3, MOXD1, PLEKHJ1, DLST, B2M, RMND1, OXTR, CARHSP1, BID, HLA-B, HHEX, KLF7, HSPA1A, MRPL19, PRMT1, TCP1, MNAT1

Set: LYRM7
LYR motif containing 7. Inner mitochondrial membrane complex III (CIII) is the main enzyme complex in the mitochondrial respiratory chain, and Rieske Fe-S protein (UQCRFS1) is the last catalytic subunit added to the complex. The protein encoded by this gene is a nuclear-encoded mitochondrial matrix protein that stabilizes UQCRFS1 and chaperones it to the CIII complex. Defects in this gene are a cause of mitochondrial complex III deficiency, nuclear type 8. Three transcript variants encoding two different isoforms have been found for this gene. [provided by RefSeq, Jun 2014] (NCBI Entrez Gene Database, 90624)
Link: https://ncbi.nlm.nih.gov/gene/90624
